Silenced gene: RNF20
Species: Homo sapiens
Database: CM4AI KOLF21J CRISPRi Gene Perturbation Atlas, Harmonizome

Up-regulated genes (582):
AADACL4, AANAT, ABCA10, ABCA13, ABCA6, ABHD12B, ABHD17B, ACADL, ACRBP, ACTG2, ACTN1, ADAM11, ADAM12, ADAM29, ADCYAP1, ADGRB3, ADRA1D, ADTRP, AEBP2, AKIRIN1, AKR1B15, ALAS1, ALKBH8, ALOX5, ALOX5AP,
ALPK2, ALX3, AMBP, AOC1, AP1S3, APC2, APLP2, APOE, APTX, ARHGAP12, ARHGAP40, ARHGDIB, ARPC4, ARSI, ASIC1, ASPA, ATG10, ATP13A5, ATP1B2, ATXN1, ATXN7L2, AUTS2, B3GNT3, BAIAP3, BASP1,
BATF3, BBC3, BBS5, BCO1, BHLHE22, BICD1, BNIP3, BTG1, BTNL9, C10orf105, C16orf86, C17orf78, C19orf73, C1orf146, C2CD4A, C2orf80, C3orf85, C5AR1, C6orf163, C6orf52, C8orf48, C9, C9orf152, CA1, CA3,
CA8, CADM2, CADPS2, CALD1, CALU, CALY, CARD18, CARD9, CASR, CASS4, CATSPERQ, CBFA2T2, CBX4, CCR10, CCR6, CD177, CD24, CD248, CD36, CD53, CD5L, CD8A, CDC42EP3, CDH10, CDH17,
CDH19, CDH2, CDH6, CDH7, CDH9, CDK20, CDYL, CFAP20, CFAP47, CFAP70, CFAP95, CFTR, CH25H, CHODL, CHRNA6, CHST1, CIST1, CLCF1, CLDN18, CLEC14A, CLEC4D, CLEC6A, CLIC1, CLIC2, CLRN1,
CLTC, CNGB1, CNN3, CNTN3, COL11A1, COL17A1, COL5A2, COTL1, COX4I1, CPA5, CPT1B, CRB1, CRYAA, CST4, CSTL1, CTNNA3, CTSO, CWC27, CXCL17, CXorf65, CYP4B1, DCHS2, DDIT3, DDIT4, DENND2D,
DERL2, DIO1, DLL4, DNAJB4, DNAJB6, DOCK3, DSCAML1, DTNA, DUSP13B, DUSP8, EBF3, ELOA2, EMC10, ENPP1, ENTPD2, EPHA4, ERMN, ERV3-1, ESR1, ESYT2, EXTL1, EYS, EZR, F13A1, FAM131C,
FAM187B, FAM221B, FAM24B, FAM3C, FAM50B, FAM53A, FAM9B, FBXO11, FER1L6, FERMT2, FGF21, FGF5, FGFR3, FHIT, FMNL2, FOS, FOXG1, FOXO1, FRS3, FTH1, GABRA2, GABRQ, GADL1, GATA3, GDNF,
GEM, GHR, GLUD2, GMPR, GNA14, GNAL, GNAT3, GNLY, GOLGA6B, GOLGA6D, GOSR2, GPC4, GPHA2, GPM6A, GPR55, GPRASP1, GPRASP3, GRIN1, GRIN3B, GSK3B, GTSF1, H2BC14, H3-7, H3C1, H3C6,
HCK, HDAC9, HECW1, HERC4, HHIP, HHIPL2, HIVEP2, HLA-DOB, HMGCLL1, HPGD, HPSE2, HRH4, HSH2D, HSP90AB1, IAPP, IDUA, IFI16, IFRD1, IFT20, IGF1, IGFL4, IKZF3, IL1RAPL1, IL2RB, IL32,
IL6, INPP4B, IQCM, IRAG2, IRF9, ISCU, ITGAM, ITPRIPL2, JARID2, KAT6A, KCNE2, KCNJ2, KCNK10, KCNV2, KDM4D, KIF12, KIF26A, KIF5C, KIFC2, KIN, KITLG, KLF13, KLF2, KLF5, KLF9,
KLHL29, KLK6, KLLN, LAMP5, LARP4B, LAT, LCP2, LEPR, LGSN, LIPI, LIX1, LOXHD1, LRMDA, LRRC69, LRRC75A, LTB4R2, LTBR, LTF, LYST, MACROH2A1, MAEL, MAML2, MAOA, MAP1B, MAP1LC3C,
MAPRE2, MARCHF1, MASP2, MDGA2, MED13, MEIS2, MEOX1, MEOX2, MEP1B, MFAP5, MGAM, MLIP, MLYCD, MME, MSANTD1, MTHFD2, MTMR9, MUC16, MYCT1, MYH15, MYH2, MYO7B, MYOC, MYOM3, N4BP1,
NANOGP8, NAT1, NCKIPSD, NDUFS1, NECAP1, NHS, NKAPL, NKX2-2, NLGN1, NOTCH4, NOX1, NPR3, NRIP2, NT5C2, NUDT18, NUPR1, OASL, ODAD3, OLFML3, OPN1SW, OPTC, OR51M1, OR56A3, OR9Q1, OSGIN1,
OVCH2, OXGR1, P2RY8, PABPC4, PALLD, PAPPA, PAX3, PAX5, PAX6, PCCA, PCDH9, PCDHGB2, PCED1B, PDZRN3, PEX16, PGLYRP1, PGR, PICALM, PIGZ, PIP5K1A, PIPOX, PKHD1, PKHD1L1, PKIG, PLA1A,
PLAAT2, PLAAT4, PLCXD3, PLEKHA5, PLEKHB1, PLIN4, PLK2, PLPP1, PLXNA2, PMAIP1, PPIH, PRAM1, PRB3, PRPF40B, PSD4, PSMA6, PSMB3, PSMD3, PTK2, PUS10, PXT1, RAB14, RAB31, RAB3IP, RAB7B,
RAD51AP1, RAG2, RAI14, RAPSN, RBP2, RDX, RENBP, RIMS1, RNASE1, RNASE6, RND3, ROBO2, RP1, RPGRIP1, RPL11, RPL12, RPL21, RPL36A, RPS20, RPS5, RPUSD4, RTN4R, RUMY3, RWDD2B, RYBP,
RYR2, SAMD15, SAMD4A, SAMSN1, SAMTOR, SAXO4, SCARA5, SCIN, SDSL, SELENOT, SEMA6A, SENP7, SEPTIN5, SERPINE1, SERPINF2, SGCG, SGIP1, SGMS2, SGPP2, SH3TC2, SIGLEC15, SIGLECL1, SIX1, SIX3, SKAP2,
SKIDA1, SLC14A2, SLC22A2, SLC23A1, SLC38A2, SLC45A2, SLC4A7, SLC4A8, SLIT2, SMARCA5, SMDT1, SMIM31, SMNDC1, SMPX, SMS, SMYD1, SNAP91, SOX21, SOX30, SPACA9, SPAG6, SPATA16, SPATA2L, SPP1, SPRY2,
SREK1, SRGAP3, ST13, ST6GALNAC2, ST7, STAU1, STC2, STON2, STOX1, STPG4, STRA8, STT3A, STX11, SUFU, SULT1C4, SULT6B1, SUSD6, SV2B, SYN3, SYNE3, SYT1, TAFA1, TBCA, TDRP, TEKT3,
TENM2, TENM3, TEX29, TFEB, TFEC, TFIP11, TGFB3, THOC2, THPO, THRB, TIAM1, TIE1, TIMM10, TMBIM6, TMED2, TMEM126A, TMEM14B, TMEM221, TMEM236, TMEM238L, TMEM255A, TMEM64, TMEM68, TMEM80, TMIE,
TMPRSS6, TNFRSF10B, TNFRSF13B, TNFRSF9, TNS1, TOMM20, TP53I11, TPM1, TRAM1L1, TRHDE, TRIM24, TRIM73, TRIO, TRPC6, TSLP, TSPAN8, TTC9C, TTLL10, TXLNB, UBASH3B, UBE2H, UGT2B4, UNC13C, UNC5D, UNC93A,
USH2A, USP33, UST, VAMP3, VCL, VGLL3, VIM, VSIG1, VWA5B1, VXN, WAS, WDR87, WFDC3, WIPI1, WNT3A, WNT4, YEATS4, ZBTB16, ZBTB47, ZEB2, ZFAND6, ZNF362, ZNF415, ZNF451, ZNF516,
ZNF562, ZNF606, ZNF624, ZNF681, ZNF75A, ZNF804A, ZSCAN20
